Organism: Homo sapiens
Source: Enrichr library HDSigDB Human 2021
Set type: gene signatures collected for Huntington's disease research
Resource: https://www.hdinhd.org/

Genes (1022):
INHBA, OSGIN1, GPR84, C1QC, TNFAIP3, ZNF710, SLC7A7, MILR1, GATM, GPR160, NEK6, ADAM28, NPL, CHST14, TLR1, SLC15A3, TBC1D22A, CD300C, P2RX7, OLFML2B, TMEM106A, CD4, INPP5D, TBC1D10A, NTPCR,
SDCBP, GPR183, SUCLG2, PRKCD, P2RY12, IRF5, GBP3, MAFK, TGIF1, SPP1, FCGR3A, TLR6, STK24, ARHGAP4, BMP2K, CST3, ARHGAP30, UCP2, NOD2, RAB32, LONRF3, CRYBA4, MLXIPL, SIPA1L2, C1QA,
COL15A1, HS6ST1, TLNRD1, DOCK2, NUMB, RAB3IL1, B2M, LGALS9, RNASE6, SUSD1, SELENOP, APOBEC1, DAGLB, TRPV2, ABCC3, EVI2A, ELF4, APBB1IP, PPARD, OGFRL1, RHOQ, KLF2, MAPKAPK2, TNFRSF11A, PTPN6,
FCGR1BP, IL21R, SSH2, ST3GAL6, MAST3, TCIRG1, CORO1A, MLPH, SNX29, SKAP2, ABCA9, COL27A1, FCER1G, MYO9B, ELK3, TMEM176B, ARL4C, BANK1, FCRL1, TSPAN4, OAS1, RGS19, BACH1, PTGS1, PON3,
ST6GALNAC4, OLR1, SMIM35, GPR65, CXCL16, HIVEP3, TGFBI, HCAR3, BCO2, TLR4, IGHD, SUSD6, SIGLEC16, GMIP, ETS2, PPTC7, PPP1R15A, ACTR2, ASB10, CMTM7, FEZ2, CSF3R, GNA13, HCLS1, FCGR2C,
WDFY4, AOAH, TOR4A, BATF3, CLN8, FERMT3, CASP5, TNFAIP8, FSCN1, TRIM47, CCL22, CTSC, ITGAX, RAB43, CNDP2, GOLM1, GIT2, SLC9A9, NPC2, NFKB2, HLA-DRB1, GRN, BIN3, NFATC2, PLIN2,
IFNGR2, CLIC1, PLXNB2, AKAP13, LY96, CH25H, FCGR2A, WAS, P2RX4, CD14, FMN1, IL1RN, HHEX, SCAMP2, TRPM2, BTBD19, CCR6, PTGS2, MTHFD2, KLF6, GIMAP7, FHL3, HLA-DRB4, TREM2, CYSLTR1,
GALNT12, DSE, MS4A7, TYROBP, DUSP6, JDP2, SLC16A3, NFATC1, PTPN1, PDGFB, PSMB8, PMAIP1, PAG1, CLEC4A, SLC16A6, IFITM10, BTG1, CARD6, PNP, SMAP2, HAVCR2, LCP2, FCRL2, CRLF3, CDH23,
SLC7A8, RPS16, TNFSF14, GSDMD, C5AR1, ZNRF2, C1QB, CAPZB, HLA-DRB5, NAIP, IL36R, GBP2, CASS4, MED12L, CERK, CLEC7A, RRAD, LAPTM5, SIPA1, TLR7, DUSP4, PNPLA7, IVNS1ABP, CXCL3, HERPUD1,
FBLIM1, EDN1, HEXA, CX3CR1, PYCARD, RGS10, PRKAB1, CD84, CD274, UGCG, PLEKHO1, CYBC1, FGL2, SLC40A1, PPP1R3B, TPM3, IRF4, SCIN, TGFBR2, POU2F2, IFRD1, ANKRD22, TMC8, TNFAIP2, LPIN2,
ABL2, ITGA5, PER1, SLCO2B1, TIFAB, PLXDC2, CARD9, ITGB3, FGR, RTN4RL1, TENT5A, SLC38A7, CCDC86, CYB561A3, FMNL1, DTX3L, BMF, HCAR2, PPCDC, SLCO4A1, PALD1, MYO1G, RPS2, CD79B, CALHM6,
CCL24, EMP3, STARD8, ITGAL, NCOA3, CD68, ALDH3B1, SOAT1, PTAFR, ITPRIPL2, FGD3, UBA7, IER2, ITGA9, RASA4B, ELMO1, IRAK4, PLCL2, WIPF1, CITED2, RNASEL, PPRC1, SLC25A45, SLC2A9, IKZF1,
TTF2, TCOF1, RGL1, MKNK1, RNF145, ADORA3, LYVE1, HPGDS, SPATA13, HK3, ST6GAL1, HIF1A, MPP1, SFXN2, CD48, ATP1B3, MARCKS, BIN1, ARHGDIB, TEC, ABI3, SGPL1, GRAP, NRROS, HPGD,
SYNGR2, MYO1C, LYL1, PILRB, EFHD2, IL4R, LIMS1, APOC1, TMCC3, LAIR1, ZFP36L1, CD300A, HLA-DQA2, STAB1, HCK, CFLAR, SH3TC1, F11R, SIGLEC10, TSPO, KCNK6, LPCAT2, MICAL1, CYBA, AKR1A1,
KCTD12, PHYHD1, LTC4S, KIAA2013, RPS27, FPR1, LIMD2, TBXAS1, NABP1, MAP3K14, TAPBP, RASGEF1B, NCF2, P2RY13, FILIP1L, HLA-DRB3, RPTOR, ARID3A, TTR, GPNMB, CD53, TNFRSF1A, DOK3, IL17RA, RCSD1,
NAB2, PIK3R5, GNA15, PRCP, PABPC3, PTPRJ, SELPLG, SALL1, BAZ1A, CCR2, SNX29P2, PTK2B, IRAK3, CCL3L1, RNF19B, FRMD4B, CASP8, EPSTI1, NAV3, CCL7, MSN, ZNFX1, JUNB, MARCHF1, CXCR4,
GNS, CD52, SMAD3, YTHDF2, MRC1, SQOR, FHOD1, ANXA3, RIN3, CAP1, HVCN1, DGKD, FRMD4A, SP110, IL1A, SUN2, RENBP, AFF1, LYZ, COTL1, IGSF6, SOCS3, SKI, LY86, TMEM273,
CD164, ZFP36L2, TREM1, PMEPA1, HLA-DOA, LITAF, CCL4, CFH, MAFB, CD86, LAIR2, RILPL2, ASB2, BASP1, CLINT1, SMPDL3B, CYBB, CLEC6A, KIF21B, RAPSN, SPHK1, CD209, KCND1, NCF1B, VRK2,
RBM47, SWAP70, PRKCH, TGFBR1, MOB3C, WASF2, NUAK1, MS4A14, IL7R, PLCG2, MYD88, SPI1, DAB2, ITM2B, TXNIP, PTGER4, SFT2D2, PNPO, THEMIS2, FCGR3B, NAGPA, CMKLR1, SALL3, LPAR5, C3AR1,
RNF135, MTR, MAML3, VASP, MBNL1, RHOG, IER3, MGAT1, RUMY4, CAMK1, FGD4, PIK3CG, MS4A6E, DOK1, CLEC10A, ENGASE, DDX21, ELF1, TIFA, TBC1D9, ATF3, NLRP1, SLFN12L, BLNK, NUAK2,
PSMB9, MSR1, BST2, CBL, MALT1, RPS19, SLC38A10, HLA-DQB2, FCGRT, SMURF1, ZNF335, XIRP1, CSK, PECAM1, CD74, STXBP2, HEXB, TNFSF18, ECSCR, GAS6, RAC2, TNFRSF13C, ARHGAP25, SYNDIG1, PFN1,
SPTLC2, ZNF217, NDST2, CNPY3, USP35, LRP1, SNX20, ERMAP, MAN2B1, CYFIP1, LRRC3, MFSD1, HLA-DMB, TMEM63A, STX11, CD163, CYTIP, LSP1, ADCY7, STAMBPL1, CD69, CDK6, IER5, PADI2, IL10RB,
ENO3, MVP, GRAPL, TUBB6, TBC1D4, STK4, RPS6KA1, LGALS9C, TRPM4, RASSF2, CTSZ, SRGAP2, ARAP1, FMNL3, IRAG2, CREG1, DUSP5, MOB3A, SIGLEC1, RASSF5, PRDM1, CYTH4, BID, UNC93B1, ANGPTL7,
PDE3B, BCL2L11, NINJ1, ANG, LAT2, MAN1C1, KLK8, AP1B1, IPCEF1, MYH9, PIK3R1, MERTK, NRIP1, IL13RA1, RAB29, GMFG, TRIB1, FYB1, RPS11, RASAL3, FCGR2B, PSAP, ICOSLG, GLIPR1, AIM2,
RGS2, PABPC1, PTPRO, TAL1, CDS1, GPX1, ICAM1, TENT5C, RNF144B, IGHM, CD83, ITPRIPL1, FGD2, CD37, MAF, TMEM71, ADAP2, CTSS, MCL1, EDEM1, HLA-DQB1, IL1B, ENTPD1, DOCK10, TLR9,
IL6R, PREX1, MEF2C, PLD1, AKR1B1, REL, SIGLEC11, CSF1, MR1, TRAF5, JMJD1C, SERPINF1, AKR1B15, SLC29A3, SLC25A37, MEF2A, PRRG4, DQX1, RUNX1, PTPRC, MYO1F, IRF1, AMZ1, GALNT10, EGR1,
UBAC2, TNFSF8, TMEM37, TNFRSF21, RUMY3, P3H2, TUT7, NCKAP1L, FRRS1, RREB1, NCF4, MFSD12, SRGN, MYO7A, CCR1, GPSM3, LPXN, SIGLEC24P, PLA2G4A, HMOX1, TNFRSF17, CCL18, TEP1, TRAF3IP3, MGAT4A,
CTTNBP2NL, CASP4, TNFRSF12A, ORAI2, CD180, VAMP8, TMEM119, PIM1, RAB27A, GBP1, CD80, SERINC3, RPLP1, SYK, CLEC5A, RAB39A, CCL3L3, ARRB2, STING1, LRMDA, CFAP74, KCNK13, PICALM, FNIP2, DOCK11,
ENPP1, LRRC75A, JAK3, OLFML3, BCL2A1, CAPN3, ABHD15, LRRK1, ARHGAP27, MRTFA, TMEM52B, HSPA1A, SLFN12, LGALS9B, HLX, RIPK2, CCL2, PLAU, STK40, CGAS, CCR7, HLA-DQA1, GDF15, STAT6, TLN2,
FCGR1A, DHRS9, IRF2BP2, FOLR3, MAFF, NCF1C, SLA, EBI3, LIPA, SEMA4D, ID2, CAMK1D, NAGLU, B4GALT1, NFE2L2, SUSD3, SLC37A2, PARVG, GP9, ARSB, HCST, FAM110A, PLA2G15, SKIL, NEAT1,
ETF1, CTSD, GNGT2, CXCL10, TGFB1, RHOB, LMO2, CSF2RB, PIK3CD, RNF149, EHD4, MITF, CXCL2, PACSIN2, RAB20, DHRS3, CD36, SERPINE1, P2RX1, FAM167B, EGR2, PPP4C, TAGAP, CCL4L1, TNFRSF13B,
P4HA1, ANKRD44, TSPAN14, SIRPA, AKR1B10, DNASE2, JAK1, NKX3-1, ABCD1, OTUD1, C5AR2, MATK, ADAM17, IRAK2, TLR5, MIDEAS, EHBP1L1, ZC3HAV1, HPS3, RCOR1, P2RY6, FLI1, TRIM38, TLR3, LACC1,
DUSP2, BHLHE41, IL10RA, RCBTB2, DEPDC7, PLD4, SP100, BTG2, DUSP1, ATP6V1B2, LCP1, AFTPH, KDM6B, STK10, CDKN1A, ITGB2, SAMHD1, GRAMD1A, F13A1, PLEK, TLR2, PLCB2, LYN, MAN1A1, MAP2K3,
ITGAM, MYMK, C1RL, CASP1, BTK, ATP13A3, LY6E, PIK3R6, STK17B, CMTM3, RUMY1, CTSB, SNX5, RCAN1, RNF114, ZFP36, CXCL1, GPR34, CLTA, PLK3, TFEC, ZC3H12A, GEM, CTSH, ALOX5,
TIPE2, NFKBIE, KLF10, CREB3, RELB, PF4V1, CCL4L2, PTPN18, ITGB5, IRF8, RIN2, SLAMF8, EMB, RCC2, SH3BP2, ARAP3, FKBP5, SH2B3, SLAMF6, RIPK3, RASGRP3, TFPI, BIRC3, GCH1, KHK,
NFKBIA, RPL18A, SASH3, GCNT1, TMEM156, FNDC7, ARHGAP22, FOLR2, TM6SF1, ACTB, CRYBB1, SLC11A1, PDLIM4, CD276, SFMBT1, RASA4, ARHGAP9, EVL, ZFHX3, DENND1C, ARPC1B, GPR132, GRB2, PROS1, IL16,
NFKBID, FES, LPAR6, AIF1, AKNA, ETV3, PTPRE, HFE, OSBPL11, UNC13D, SLAMF9, PARP14, NFKBIZ, CD300LF, GPR157, MS4A4E, NCF1, PTBP3, SLC17A9, LST1, PHC2, IFNGR1, RHOH, RNASE4, SCIMP,
ADRB2, EGR3, MS4A6A, RUMY2, SLC15A4, MYO18B, PSD4, TNF, CEBPB, CHSY1, SAMSN1, CAPG, ARID3B, BAG3, HLA-DMA, SCPEP1, LRRC25, UGT1A6, SAT1, MOB1A, RHBDF2, SOCS6, IFI30, SLC2A5, ARPC2,
DCLRE1C, ABRACL, MYBPC3, KLHL6, LPL, SIGLECL1, DDX39A, MS4A4A, PPP1R18, BIN2, PIK3AP1, SLC38A12, SGK1, TUBA1C, LGMN, CTSA, TASL, TNFRSF1B, MLXIP, PF4, ABCB4, CEBPA, TMEM86A, ALOX5AP, HK2,
CCRL2, ITPR2, PFKFB3, MFNG, PLAGL2, NFKB1, HLA-DOB, MAP3K8, VSIG4, C3, CHD7, OSM, NLRP3, ARHGEF6, UBASH3B, NFAM1, ATP8B4, CABLES1, MPEG1, CCL3, NEURL3, ABCA1, LHFPL2, CCDC88B, DOCK8,
TLN1, EVI2B, ABCC4, TGM2, CD300LB, M1AP, ARL11, HSPB3, DAPP1, PLEKHO2, PTBP1, OTULINL, MYLIP, VAV1, RGS1, CSF1R, LAG3, RASSF4, PLAUR, CMTM6, GIMAP6, ZNF385A

Set: Top Microglia-Enriched Genes In Humans And Mice PMID29892006
Study: PMID:29892006
